Organism: Homo sapiens
Source: Enrichr library LINCS L1000 Chem Pert
Set type: genes differentially expressed after treatment with a drug or compound
Resource: https://clue.io/

Up-regulated or higher (74):
PTK2B, ITGA8, CARTPT, PROS1, ANKRD12, IDH2, LMO4, CALM1, FAM234B, IGHM, CYLD, IL17RC, EHMT1, GLI2, CYP2A7P1, WNT7A, APOE, EI24, BLCAP, FRS2, SYNGR3, TLE6, ETV2, ADH5, ERGIC3,
RAC2, PCK2, BNC2, UBQLN2, HSF4, B3GALT2, MIS18A, ELP4, DDX18, TAF1A, ABCA1, APBB2, PLCB3, SH3BP5, METTL4, HSPH1, HS2ST1, TP53, FBXO9, CD81, TLCD3A, RPAP1, KCND3, MELK, CDHR1,
HNRNPH2, CAPRIN1, RAD50, CRYZ, EP300, CD40, DUSP22, MBNL2, BICD2, BIRC2, AMZ2, PNP, RBMS1, PMM2, CCDC106, OTOF, DICER1, SMC1A, LOC100170939, FDFT1, APEH, ALMS1, COL2A1, CLN3

Down-regulated or lower (89):
ST3GAL5, RALA, ARSB, TRAM2, GARNL3, AHCYL2, KIF14, DEGS1, EED, CHRNA4, ARHGDIB, PAK4, CES3, TGFBR2, MTCL1, ATP2A3, CD86, GPM6A, PLD1, IRF5, SLC39A4, NET1, PSME2, GABRA5, CDC25A,
SACK1E, COL5A1, INHBE, ANKLE2, PTPRC, CNOT4, STAT5B, DOCK6, CLDN11, FOLH1, IKBKB, LAGE3, AMD1, APOOL, ARL1, B4GALT7, ADCY1, FRZB, GABBR2, GK, NRIP3, FGFR2, CHMP6, ANXA3, BRD3OS,
DPT, ALOX12B, CRYBB1, ACTB, GUCY1A2, DENND3, ACTA1, BCAR3, ALOX12, BCL6, GNB3, PEX11A, JMJD6, GAS7, KCND3, BACH1, FXYD3, DCAKD, GABBR1, EIF4EBP1, GABRG2, APOC4, TIMM17B, CXCL2, GFRA3,
ASTN1, GFI1B, DUSP3, ADAM5, MARS1, BCL7A, PAFAH1B3, AMBRA1, ANKRD12, FUT2, TFDP1, LSR, ASGR2, KHDC4

Gene set: CPC013 MCF7 24H-BRD-K06765193-10.0
